CPC005 VCAP 24H-eburnamonine (-)-10.0
Homo sapiens, Enrichr library LINCS L1000 Chem Pert

Set type: genes differentially expressed after treatment with a drug or compound
Resource: https://clue.io/

Up-regulated or higher (15):
- AKAP9 (A-kinase anchoring protein 9)
- ATP6V0E2 (ATPase H+ transporting V0 subunit e2)
- BCKDK (branched chain keto acid dehydrogenase kinase)
- BCL10 (BCL10 immune signaling adaptor)
- CCDC25 (coiled-coil domain containing 25)
- CD86 (CD86 molecule)
- CDV3 (CDV3 homolog)
- CHIC2 (cysteine rich hydrophobic domain 2)
- CNMD (chondromodulin)
- DAXX (death domain associated protein)
- GPATCH3 (G-patch domain containing 3)
- LYRM1 (LYR motif containing 1)
- PIK3R3 (phosphoinositide-3-kinase regulatory subunit 3)
- PRKAR1B (protein kinase cAMP-dependent type I regulatory subunit beta)
- STAT5B (signal transducer and activator of transcription 5B)

Down-regulated or lower (10):
ELK4, DSP, PPP1CA, IQGAP1, TOX4, GATA4, APBB2, ACAA2, KCND2, PCLAF
